Gene list: CPC004 HA1E 6H-prednisolone acetate-10.0
Species: Homo sapiens
Database: Enrichr library LINCS L1000 Chem Pert
Set type: genes differentially expressed after treatment with a drug or compound
Resource: https://clue.io/

Up-regulated or higher (49):
ABAT, ABCA1, AK5, AKAP1, AKAP9, APLNR, ARID5B, ARL4C, AURKA, BABAM2, BCKDHB, BCL6, BMAL1, C11orf71, C6orf62, CNPY3, DCAF6, ECD, EHD2, FBXO21, FKBP1A, GABBR1, INO80B, INVS, KAZALD1,
KDM4C, KERA, KIF1B, KIR3DL1, LDB3, LIMCH1, NFATC3, NPBWR2, NPHP4, OSBPL7, PLEKHH3, PLSCR2, PPP1R12B, PVR, RNF34, SLC29A1, SLC5A6, SMYD3, TBC1D1, TBXA2R, TNK2, TP53BP2, TRIM13, UTP25

Down-regulated or lower (43):
ABAT, ABCC6, ABHD5, ACSBG1, APEH, ARHGAP1, ARHGAP19, ARHGAP22, ARHGEF2, ASMT, ASPN, ATXN2L, BABAM2, BDH2, BIN3, BLNK, BLOC1S1, C5AR2, CAPNS1, CAPRIN1, CCHCR1, CDK16, CLDN7, COCH, COL4A3,
COPS7B, COPZ1, GNAT1, GRWD1, HESX1, LHFPL6, LINC01565, NNT, NTRK2, OXA1L, PDE4DIP, PPP1R17, RFC2, SH3BP5, SRCAP, TGFB2, VIPAS39, ZNF512B
